Gene list: BA-85-ZA57_0.1uM
Species: Homo sapiens
Database: Harmonizome dataset NIBR DRUG-seq U2OS MoA Box Gene Expression Profiles
Description: Dose=0.1uM, Pimecrolimus, Rotamase (FKBP12) Inhibitors;Calcineurin inhibitor targeting FKBP1A, PPP3CB, PPP3CC, PPP3R1, PPP3R2, PPP3CA (Novartis, 6509979)
Link: https://pubchem.ncbi.nlm.nih.gov/compound/6509979
Set type: drug perturbation
Association: gene-drug perturbation associations by differential expression of gene following drug perturbation
Measurement: gene expression by RNA-seq

Increased expression (26):
TIMM8B, UBC, NME1-NME2, EIF3H, VIM, LOC112694756, CDC20, ADGRA1, ID1, GNAS, MEA1, KRT81, NDUFA11, RPS11, RPL31, SRP14, MRPL37, IDH3A, RPL28, UBB, BOLA2B, UQCR10, SURF1, ID3, PARK7,
TAGLN

Decreased expression (6):
- SYNCRIP (synaptotagmin binding cytoplasmic RNA interacting protein)
- TCEAL8 (transcription elongation factor A like 8)
- EIF2S3 (eukaryotic translation initiation factor 2 subunit gamma)
- LIN9 (lin-9 DREAM MuvB core complex component)
- LOXL4 (lysyl oxidase like 4)
- MARCKSL1 (MARCKS like 1)
